CRCGN010_HEPG2_24H:O22
Homo sapiens, Harmonizome dataset Carcinogenome Chemical Perturbation Carcinogenicity Signatures

thiram 4.95 um perturbation at 24 h in HEPG2 (Carcinogenome)

Set type: small molecule perturbation
Association: gene-small molecule perturbation associations by differential expression of gene following small molecule perturbation
Measurement: gene expression by L1000 assay

Increased expression (31):
- LCN2 (lipocalin 2)
- GPER1 (G protein-coupled estrogen receptor 1)
- PPARG (peroxisome proliferator activated receptor gamma)
- CARMIL1 (capping protein regulator and myosin 1 linker 1)
- MAMLD1 (mastermind like domain containing 1)
- CEBPD (CCAAT enhancer binding protein delta)
- CXCL2 (C-X-C motif chemokine ligand 2)
- CIAO3 (cytosolic iron-sulfur assembly component 3)
- CSK (C-terminal Src kinase)
- UBQLN2 (ubiquilin 2)
- HLA-DRA (major histocompatibility complex, class II, DR alpha)
- NUDT9 (nudix hydrolase 9)
- P4HTM (prolyl 4-hydroxylase, transmembrane)
- CRTAP (cartilage associated protein)
- NR1H2 (nuclear receptor subfamily 1 group H member 2)
- HLA-DMA (major histocompatibility complex, class II, DM alpha)
- VGLL4 (vestigial like family member 4)
- TGFBR2 (transforming growth factor beta receptor 2)
- RXYLT1 (ribitol xylosyltransferase 1)
- TBP (TATA-box binding protein)
- TSC22D3 (TSC22 domain family member 3)
- GATA3 (GATA binding protein 3)
- JADE2 (jade family PHD finger 2)
- PUF60 (poly(U) binding splicing factor 60)
- IKBKE (inhibitor of nuclear factor kappa B kinase subunit epsilon)
- KIFBP (kinesin family binding protein)
- CYB561 (cytochrome b561)
- CETP (cholesteryl ester transfer protein)
- CHN1 (chimerin 1)
- USP7 (ubiquitin specific peptidase 7)
- NOSIP (nitric oxide synthase interacting protein)

Decreased expression (25):
- LDHD (lactate dehydrogenase D)
- IARS2 (isoleucyl-tRNA synthetase 2, mitochondrial)
- TLR4 (toll like receptor 4)
- CCNB1 (cyclin B1)
- UGDH (UDP-glucose 6-dehydrogenase)
- HSD17B11 (hydroxysteroid 17-beta dehydrogenase 11)
- ADI1 (acireductone dioxygenase 1)
- PCCB (propionyl-CoA carboxylase subunit beta)
- NUP93 (nucleoporin 93)
- C2CD5 (C2 calcium dependent domain containing 5)
- SLC35F2 (solute carrier family 35 member F2)
- PPP2R5E (protein phosphatase 2 regulatory subunit B'epsilon)
- MAPK13 (mitogen-activated protein kinase 13)
- HYOU1 (hypoxia up-regulated 1)
- DNAJB6 (DnaJ heat shock protein family (Hsp40) member B6)
- OXA1L (OXA1L mitochondrial inner membrane insertase)
- TXNRD1 (thioredoxin reductase 1)
- RBM15 (RNA binding motif protein 15)
- TM9SF3 (transmembrane 9 superfamily member 3)
- NRIP1 (nuclear receptor interacting protein 1)
- ZNF586 (zinc finger protein 586)
- USP6NL (USP6 N-terminal like)
- SUPV3L1 (Suv3 like RNA helicase)
- NANOG (Nanog homeobox)
- TLCD3A (TLC domain containing 3A)
